LJP008 HA1E 24H-GSK-1059615-0.37
Homo sapiens, Enrichr library LINCS L1000 Chem Pert

Set type: genes differentially expressed after treatment with a drug or compound
Resource: https://clue.io/

Up-regulated or higher (59):
VCAN, POSTN, RPS6KA5, GLUL, KCNS3, GNPTAB, MB, TNFSF10, CYTH1, SYNE2, HES1, NPTX2, CD55, THBS4, LIG1, SOX4, ASPN, ABHD4, ADAM10, JADE2, ACTA1, PSIP1, DKK1, GADD45B, GDF15,
CDKN1A, THBS1, CEACAM5, DAPK1, ATP2A2, EFEMP1, MTSS1, PALMD, CEACAM6, CD9, TFPI2, MT1E, YBX3, HOXA5, EDN1, H4C3, SWAP70, NOX4, WEE1, F2R, PPBP, CCNG2, CYP1B1, GNLY, TPM2,
ZBTB18, LIMS1, NFIB, KLF10, CAMLG, RNF128, H1-0, DUSP1, SULF1

Down-regulated or lower (74):
ADAMTS1, AK4, AKR7A2, AKR7A3, ALDOC, BCHE, BNIP3, CA2, CADM1, CCDC86, CD47, CEMIP, CEP15, COL9A3, CX3CR1, CYP51A1, DBI, DDIT4, DMTF1, EIF5, ENO1, FAM162A, FASN, FCGBP, GPI,
GRB7, HILPDA, HK2, HMGCS1, IDI1, IGFBP3, INSIG1, JMJD6, L1CAM, LSS, LTF, MSMO1, NAV3, NDRG1, NRIP1, NTRK2, ODC1, P4HA1, PAPSS2, PAX8, PCOLCE2, PDK3, PEA15, PGK1, PGM1,
PHLDA2, PKM, PRSS2, PSAT1, PSMG1, PTGDS, RHOBTB3, S100A8, S100A9, S100B, SCD, SCML1, SLC16A3, SLC2A1, SLPI, SPAG4, SPR, STC1, STEAP1, TAGLN2, TCTN1, TFRC, VCAM1, ZNF274
